Set: CCL4L2
Species: Homo sapiens
Database: Harmonizome dataset LINCS L1000 CMAP CRISPR Knockout Consensus Signatures
Link: https://ncbi.nlm.nih.gov/gene/9560
Set type: gene perturbation
Association: gene-gene associations by differential expression of gene A following perturbation of gene B
Measurement: gene expression by L1000 assay

Increased expression (250):
HERPUD1, HSPA1A, HSPB1, S100P, FIS1, EIF5A, TNFSF10, C1S, AKR1B10, ATF3, PSCA, CXCL13, PPP1R15A, RRS1, GPRC5A, TBC1D9, CDKN1A, TRIM16, BIK, FOSB, CSTA, IFI27, AKR1C2, EIF5, KRT7,
PALLD, KLF6, GPX1, DEFB1, SYNE3, TNS3, CAV2, BTG2, GAB2, SLPI, G0S2, LGALS3BP, HSPB8, HSPA6, BEX4, TRAM1, STC2, SEMA3C, FXYD3, LOXL1, EGR1, GULP1, MVP, LAMB3, DHRS2,
ALDH1A1, AKR1C1, TRIM22, CCN2, DCN, LUM, DUSP5, PSAP, CFB, TRIP6, SHTN1, HSPH1, ANXA3, IRF1, MMP11, JUNB, FSTL3, PLAUR, DNAJA1, CRISPLD2, SERPINB2, SERPING1, KLK10, RND3, CLTB,
MARCKS, REEP5, CEACAM6, LMCD1, DDX21, SERPINB1, ISG20, SRC, ASNS, RSRC2, SULT1C2, CD55, ZFAND5, RELB, DDIT3, CXCL8, PLK2, P4HA2, AKAP12, DNAJB9, DNAJB2, TNIP1, MYOF, TNFAIP3, GAS6,
MCM2, COL16A1, AKAP9, MIR22HG, MFSD1, PLK3, SPRR3, CXCL12, SIK1, OPTN, SH3BP4, DSE, SLC18A1, BAZ2B, ZC3H12A, ALDH3A1, BLNK, KRT81, AMOTL2, TASOR2, CHAC1, CEL, MNDA, GRAMD2B, DST,
MX1, COL15A1, TNFAIP2, KLF2, CA2, LHFPL6, PERP, NR4A1, MLXIP, ETS2, S100A7, CYBA, IGF1R, C3orf52, EIF6, RIN2, PDZK1IP1, SLC38A2, FBN1, PTK2, WARS1, STAT1, AFF1, AKR1B1, CCL20,
UCP2, OLFML2A, MID1IP1, KLK11, TSPAN8, L1CAM, IL32, CXCL10, ASPN, EPHA2, HMOX1, MYO1B, ZBED2, SERPINE1, POU2AF1, PLEKHA5, TFPI2, PDGFRL, ANXA1, FOXD1, CLU, AXL, ABHD4, FBN2, ISLR,
ARFGEF1, ATG101, DDX3X, SPTBN1, IRF7, NAB1, RHOD, LAMC2, NFKBIA, FOSL2, UPK1B, APOL1, ZNF394, VCL, TSPAN1, LTBP2, ASAP2, RRAD, TCN1, ALDH2, HECA, RBMS1, TYMP, CYP4B1, AKR1C3,
STAT6, LAMA2, TIPARP, IGF2R, KLC1, H2AC6, FILIP1L, ADAM12, SMURF1, GLT8D2, PPFIBP2, FNDC3B, CEBPB, TSC22D2, RUNX1, SERPINB7, WASHC4, PFKP, CAPG, OAS1, AOPEP, COL5A2, AHNAK2, FHL2, KLF4,
OGA, SERINC3, CFH, ROBO1, RUNX1T1, TGFBI, ISG15, MFAP5, HHEX, PITRM1, TNFAIP8, COL11A1, MSRB2, GALNT14, RALB, TUFT1, SPATS2L, MAP1LC3B, PTER, STC1, DRAM1, FBLN1, BICC1, CXCL9, ELANE

Decreased expression (249):
HS2ST1, HOPX, CHI3L1, TMEM158, PLK1, APOD, ADO, SCRG1, NFATC3, SDC2, PSMD4, SPINK2, RPS4Y1, GPM6A, NRGN, PCP4, FABP1, CXCL14, CXADR, SLC39A8, FGFR3, ACAT2, PRKCB, CNR1, HSDL2,
DCXR, TMEM38B, AQP4, EIF1AY, FASN, POSTN, NES, LSM5, MFHAS1, EFHC2, TEX30, ENO1, AKR7A2, RNASE1, GLB1L2, GJA1, PLPPR1, CHST2, CDC42EP3, IL17RB, SNX10, PDLIM3, RPA3, PLA2G2A, FABP7,
RAD23B, SIRT3, ATP8A1, AKAP7, POLE2, ZNF226, CD52, CDC7, PITX3, LYVE1, SELENOF, ACTG2, TMSB15A, SYNM, GFAP, GGH, NUCKS1, DEFA5, DPYD, SLC5A6, ACSL5, AQP1, HMGB2, MAOA, DMD,
DHFR, NPM3, SERPINI1, MAD2L1, GGCT, XYLT1, EPHA4, NEK2, CCNF, GLO1, KIF20A, VDAC3, NELL2, RNF43, THYN1, COLEC12, CBX3, LMNB1, DEFA6, CYTL1, PID1, DHRS11, CLDN3, BCHE, CBR4,
ZNF329, HMGN4, NUDT11, ENPP4, METRN, GSTT1, LBR, RUBCNL, DIRAS3, FOXM1, ZBTB16, MRPL9, MARCKSL1, MEX3D, GAP43, ITM2A, CPVL, HADHA, TRAPPC3, TNC, ZNF589, CD300A, MRTFB, SORL1, APMAP,
GSTM3, PRIM1, TUBB2B, SLC6A8, YWHAE, ADGRF5, COMMD8, ADK, SF3A2, CCDC47, SPRY1, AMACR, FGR, REG3A, GTF2H4, PPBP, ZDHHC4, ARHGDIB, SUV39H1, LOC283683, G6PD, EIF2AK2, PRR7, ZNF274, PCSK1N,
DEGS1, PPT1, NUSAP1, KCNMB1, OGFOD3, LGALS1, NIPSNAP2, ITGB3BP, CDK1, KCNN2, PTGS2, SIPA1L1, DDX3Y, CCL4, BARD1, ATP1A1, CCND2, CPOX, ARID4A, IGFBP1, SAMSN1, BIRC5, FAR2, SOAT1, ARL4A,
KDM5D, NPR3, NELFB, ADORA2B, LAPTM4B, DLGAP5, PRR5L, CKAP2, ARHGAP6, ANO3, MTCH2, AQP9, CLCA1, H2AZ1, ARFGAP3, PLIN2, EIF4E, NOX1, PECR, LCP1, SUMO3, MUC2, SLC11A1, PSPH, OIP5,
MPI, CD96, BGN, IL13RA2, HMGB3, PSMA2, ACSBG1, MMRN1, TMEM106C, MT3, SAP30, ADGRL3, TDO2, PDE4D, PPP1CB, TRPS1, PPA2, LMO3, CYP27A1, KIFC1, CDCA4, RACGAP1, ILF2, TMA16, GLUL,
LMNB2, GNAL, GAL, PPP1R2, PRKD3, PRPF19, ASF1B, ADARB1, SSX2IP, NSMF, CCNA2, EPHX2, UGT2B17, ABCB1, BNIP3, UXT, LRRN3, ZNF606, DMBT1, TIPRL, EPHB3, KLHL7, S1PR1, NCAPD3
